Organism: Homo sapiens
Source: Enrichr library L1000 Kinase and GPCR Perturbations
Set type: genes differentially expressed after knockdown, knockout, mutation or overexpression of the named gene
Resource: https://clue.io/

Up-regulated or higher (300):
ABCG4, ACADVL, ACAP2, ACSM1, ADAMTS9, ADCYAP1R1, AFG2B, ALX3, AMELY, ANGEL2, ANKMY1, ANKRD12, ASIP, ATF7, BCL10, BMP3, BMP7, BRAP, BRCC3, BRD1, BTN2A2, C1orf35, C8ORF60, CABP1, CAMK2N1,
CASQ2, CCDC40, CCDC82, CCNK, CDK3, CDS1, CEP83, CHAC1, CIITA, CLEC4A, CNGB1, COPS2, CPE, CPLANE1, CSF3, CTNS, CYP11A1, CYP19A1, DDX43, DDX49, DENND1B, DGKE, DKFZP434C153, DNM2, DPYSL2,
DRD3, DYNC2I1, EEA1, EPB41L4A, EPS8L1, FAABTP, FAM186A, FASLG, FBXL18, FBXW4P1, FGD2, FILIP1L, FKBP4, FLJ13224, FN3K, FOXN2, FYB1, GABRG3, GART, GBX1, GCK, GCM1, GFOD3P, GJA5, GNAT1,
GPR39, GPR4, GPR75, GRIP1, H1-1, H2AC18, H4C7, HDHD3, HERC2P3, HERC4, HEXA-AS1, HMHB1, HOXA2, HRC, HS3ST3B1, HS6ST1, HSD17B1, ID2B, IDH1, IDI2-AS1, IFNA2, IFNA6, IFT54, IGH, IL12B,
IL1B, IL23A, IL36A, ILRUN, INTS14, IQCE, IQSEC2, KIR3DX1, KLF17P1, KLHL18, KLHL24, KLK13, KLRA1P, KPNA1, KRT23, KRT8, KRT84, LAMA1, LATS1, LFNG, LILRA2, LLPH, LOC100130331, LOC389906, LPAR4,
LRCH3, LRRC42, LRRK1, LY6G6E, MAP3K13, MARCHF2, MAST2, MED31, MINDY2, MMP26, MOCS3, MOS, MRPL13, MRPS18C, MSL3, MSX2, MTERF1, MTRF1, MUSK, MYCNOS, MYCT1, MYEF2, MYF5, MYH6, MYLK3,
MYOZ2, NABP1, NDOR1, NDUFA13, NKX2-5, NOL12, NOL8, NOP14-AS1, NOP16, NPFF, NPHP4, NPTX2, NPY2R, NR2C1, NR4A1, NSDHL, NUP153, NUP50, NXF1, OAZ3, OTUD4, PADI4, PAX8, PCSK5, PCYT1A,
PDCD1, PDE7B, PDGFB, PDGFRB, PEX1, PFN1, PGAP2, PHKG1, PHKG2, PKNOX1, PLEKHA8P1, PNPLA2, POGLUT1, POM121L2, PPM1A, PPP1R10, PPP1R3A, PPP4R3A, PRDM13, PRKAB2, PRRG2, PSG1, PSMB1, PSMC5, PSME2,
PYGO1, RAB3D, RANBP10, RASAL2, RASSF7, RAX, RBM26, RBM48, RBM5, REPS1, RFX1, RGCC, ROBO4, RPA4, RPGRIP1L, RPL23AP7, RPS2P45, RRAGB, RREB1, RSRC2, SAP130, SBNO1, SCAND2P, SCRN3, SDHA,
SDHAP1, SEC22A, SH2D3C, SIKE1, SIN3B, SIRT4, SLC25A17, SLC25A42, SLC45A2, SMNDC1, SNHG3, SRRD, ST20, ST3GAL4, ST7, STAP2, STK38, STX6, SYK, SYNPO2L, TAF13, TAF4B, TAP2, TAPT1, TCP1,
TCP10L3, TEX41, TIMP1, TIPARP, TLN2, TMEM238L, TMEM70, TMLHE, TMSB10, TNNI3K, TNP2, TNR, TPP2, TRAP1, TRBV10-2, TRPM1, TSC22D2, TSEN2, TSNAXIP1, UBXN4, UCP1, VAC14, VPS13C, WASHC5, WNT7A,
WRNIP1, YARS2, YIPF1, ZBTB1, ZBTB3, ZBTB7A, ZCCHC8, ZFAND5, ZNF132, ZNF205-AS1, ZNF208, ZNF217, ZNF221, ZNF3, ZNF322P1, ZNF345, ZNF442, ZNF460, ZNF549, ZNF574, ZNF639, ZNF749, ZNF770, ZNF79, ZSWIM1

Down-regulated or lower (300):
FGF17, EHMT1, RBM12, GJB4, SCTR, CRELD1, MKRN7P, CCDC57, TCL6, TREX1, RPS15, OR2S2, IRGC, PGK2, TECTA, ZC4H2, WDTC1, PLAC1, GCGR, TTC31, FAM66D, PHLDB1, VSX1, RNASEH1, NUP85,
MEPE, YIPF2, BCL2, DNAJB12, OPRL1, CRYBA4, CCIN, RECQL4, PPIE, SLC12A4, KIDINS220, DCAF11, CCDC9, ARHGEF12, SFI1, PTK7, ACKR5, DHX34, GTF2A1, MED8, PIGQ, HR, CCDC85B, LMTK1, KCNK7,
RNF40, ST8SIA2, B4GALT7, CYREN, RPS20, HCFC1, SPEG, PLCH1, GNAS, OTOF, RPL7, MAS1, BUB1, RECQL5, ADM2, CHAF1B, ELOA2, ACTG1, COL11A2, TAF6, LOXL3, ZNF444, ATF6, GPR137, ZNF236,
NAGLU, DNASE1, IL9R, CFAP70, PCDHB6, ADAMTS13, TOP3A, CDON, GML, LRP1B, KLF8, HAUS4, EIF2S2, DELE1, GUCA1B, KIR2DL1, KLK15, TSSK2, RAB11FIP3, GPR107, RPL7A, PARP6, AQP6, CACNA1I, ATXN3,
ICMT, HUWE1, PCIF1, NR1I2, RALY, CROCCP3, CD22, E2F4, KCNG1, ULBP1, PVT1, CHAT, PCDHA2, ZBTB14, CLCNKB, CASC3, SLC16A8, LOC100134713, GDPD2, NFRKB, RGS6, RUNX2, PIGO, SIGLEC8, MAPK11,
ARFGAP1, RFC1, BORCS8, RPS13, CEP250, RPLP1, ARMC7, MIP, KCNA4, ADRA1A, CHRNA6, SGCD, CEP131, CAMKK2, SMIM2, BMP8A, MKS1, RGS11, ABI2, CHRNE, SLC1A4, IBA57, RPS7, PPP2R5D, FRS3,
FOXB1, PPP4R4, E2F1, SAMD4B, CCNI, FZD8, MTNAP1, SLC22A14, HNF1A, CCHCR1, HIPK2, LINC01711, ZNF518A, GPC1, TEX261, NCLN, KIAA1654, MSH6, ACP1, IFNA21, OGG1, CELSR3, ATXN7L1, PTGDR2, OXA1L,
REEP2, TINF2, MAPK4, TTLL4, HCN2, DST, GRAP2, PRAMEF10, CARD14, LOC100129250, VAX2, TEDC2, BTD, MMP16, EFCAB11, MPL, SLC18A3, SLC12A3, TAFAZZIN, MT4, RPS27, CRYGB, GRIN2C, MED20, BUB3,
FRMD8, NUP188, TMEM94, HAUS5, ANAPC15, MTNR1B, IL17RC, KHNYN, RHPN1-AS1, CDC25C, EPRS1, FBXO24, RFX3, KIR2DS5, CTC1, MCM3AP, RAN, AGRP, NPAP1, LOC79999, PGP, RMND5B, OR7A17, EFR3B, NFE2L1,
VAV2, PCDHGC3, ELAC2, TRAPPC9, RBBP9, EEF1G, COX10, CLTC, FSTL4, PDIA2, MC1R, MYO19, CDKN2D, GJA8, KPLCE, EDRF1, SPRED2, PPP1R2C, PTPRS, RPS24, NRL, RAD54L2, NCKIPSD, FN3KRP, ARCN1,
NPFFR1, GPC4, TOM1L2, SNX6, GNB3, PRKCG, PRKN, TIMELESS, SHH, SNTG2, ZNRF4, TRPC7, CFL1, C14orf93, DPF3, LRRC14, AFF2, GALR2, SEMA4F, FZD9, MED14, APC2, SLC5A5, CPLX2, CPS1-IT1,
OR10C1, CMKLR1, SGK2, KLHL25, LZTS1, KIR2DL2, C5AR2, CORT, SLC2A11, RPL11, LYZL6, HNRNPUL2, LRRC75B, RPL34, RDH8, SCIN, AP3B1, EIF2D, HECW1, HS1BP3, RPS6, PRDM11, MLLT10, FSHR, EXTL3

Set: RIOK2 knockdown 96h HEPG2
